Set: Hypomethylation Poorly Fossa Ependymomas GSE89448 1
Species: Homo sapiens
Database: Enrichr library RNAseq Automatic GEO Signatures Human
Study: GSE89448
Set type: genes differentially expressed between conditions of a GEO RNA-seq study

Up-regulated or higher (250):
AC007192.4, AC017028.1, AC104651.3, AC136896.2, ACOT7, ACP3, ADAM33, ADAMTS19, ADAMTSL2, ADAMTSL4, ADAP1, ADGRB1, ADGRL2, AMER1, AMOTL2, ANGPTL6, ARAP3, ARC, ARHGAP19-SLIT1, ARMCX4, ASIC5, ATP6V1C2, AVPR2, BAHCC1, BAIAP2,
BEND4, BOP1, BRSK2, BSCL2, C2CD4C, CA8, CACNA1H, CACNA1I, CACNB1, CASKIN2, CASZ1, CBX4, CCDC187, CCDC188, CCK, CELSR3, CHD5, CHRDL1, CNTNAP1, COL18A1, COL9A3, COX5BP6, CPT1A, CR392000.1, CRABP2,
CRH, CSPG4, CYP27C1, DIO2, DNM1L, DOC2B, DRP2, EBF4, ECE2, EDA2R, EEF1E1P1, ELF3, ELFN1, ELL3, EMX2, ENC1, ENO1P2, ENPP1, EPHA10, EPHB4, ESX1, ETV4, FAM135A, FAM184B, FAT4,
FBP2, FBXO31, FHDC1, FN3K, FNDC11, GABRG3, GAREM2, GATA5, GJC2, GNG3, GPR153, GPRASP3P1, GPSM1, GRM3, GUCY1B2, HACL2, HDAC4, HES3, HES4, HTR1F, IL1RAPL1, INPP5A, INSYN2A, INTS1, ISOC1,
ITGA2, ITM2A, ITPKC, JAG1, JUND, KCNC2, KCNH6, KCNK3, KCNQ2, KIF7, KLHL42, KRT86, L1CAM, LARGE2, LHX2, LMO1, LMO2, LMTK1, LPCAT1, LRRC45, MAFA, MAGEE1, MAMDC4, MAP4K2, MAPK11,
MCF2L, MCMBP, MEGF6, MERTK, MICALL2, MIDN, MTHFD1P1, MTMR8, MUC2, MUC5AC, MYO7A, NEUROG2, NFAT5, NKX6-2, NMNAT1P1, NOL4L, NOTUM, NPY, NR2E1, NRAP, NUDT17, ONECUT2, OVCH1, P2RX5, P2RX5-TAX1BP3,
PANK1, PCP4L1, PDCD5, PDE10A, PDLIM1, PGF, PHLDA1, PIEZO1, PIK3R2, PKDCC, PLCB3, PLCH2, PNMA3, POLR2C, POMGNT1, PPM1AP1, PPP1R11P2, PRDM16, PRKACA, PRSS35, PSAPL1, PSG6, PSG7, PTK7, PYCR1,
RAC3, RAP1GAP, RBPMS2, RCOR2, RDH10, RELA, RNF208, RP1-131F15.2, RP11-206F17.2, RP11-28B23.1, RP11-296A16.1, RP11-400K9.2, RP11-613M10.9, RP13-39P12.2, RP3-323K23.3, RPH3AL, RPL17P3, RPL29P19, RPL36AP43, RPL5P11, RUNDC3A, RYK, SACK1G, SAP30, SCG5,
SCMH1, SCX, SDHAP3, SEMA6C, SERPINB13, SERPINE4P, SH2D5, SHB, SIX3, SLC12A7, SLC16A12, SLC35E4, SLC6A10P, SLC6A3, SLC7A10, SLC9A3, SLIT1, SPIN2A, SRPK3, ST6GALNAC5, ST8SIA2, STRA13, SV2C, TBX5, TBXT,
TENT5B, TICRR, TLX1, TM7SF2, TMTC1, TMTC4, TP73, TPSG1, TRAPPC13P1, TRPV3, TSHR, TYMS, UNC119, UNC5A, VIPR1, VPS9D1, VWA1, WBP2P1, WNT3A, WNT7B, ZFTA, ZMYM5, ZNF185, ZNF491, ZNF521

Down-regulated or lower (250):
GOLGA8VP DOCK5 PPARG RP11-353N4.5 VPS13A TMCC3 S100A10 CH17-472G23.4 DPYSL2 AHNAK RNASE4 ITGB4 PLEC HOMER3 TRARG1 ITPR1 ESYT2 GLTPD2 TIMP4 APLNR GOLGA2P3Y RNF19A RCAN3 RARRES2P2 GS1-115G20.2
RP11-677N16.1 GLP2R EIF4E3 IGFBP5 PARP8 C2CD2 COL9A2 PPFIBP1 AC115617.2 EPOP PDE4DIP F8 AP000304.12 ELOA3BP RASSF2 COL27A1 SLFN13 HSPB2-C11orf52 SMIM10 SRPX SLC29A2 WDR11 GAS7 CHCHD7 CHRFAM7A
PIWIL4 GPAA1 RNF175 IGF1R LRRC75B OSBPL9 CH17-13I23.3 C11orf71 ASAH1 TMEM163 SIAE COMMD3 JAZF1 TMEM54 GPD1L PNPLA7 RETSAT KLF10 FNBP1 ARL4C FLG2 SNX20 PLAG1 AP1S2 SELENON
RP11-40A7.2 MYO15B CAT EPHX1 STXBP5 GFPT2 DHRS9 CTSF TRPS1 IRX2-DT SRGAP2D SGPP2 NFE2 ZNF516 PIGZ MPP7 TTC7A TMEM18 MYOF PRKCQ STK32B DNM1P47 TFCP2L1 IRX2 BMAL1
EBF1 NHSL3 SUFU SLFN12 GOLGA6L5P PTTG1IP TTC13 SPR PPP1R1A TPD52 MTND5P35 CH17-472G23.2 RARRES2P1 SDAD1P1 TMEM200A KBTBD11-OT1 KCNMA1 C1QTNF5 ATXN1 CTB-33G10.1 PRICKLE1 WI2-1896O14.1 AC241585.1 RP11-141C7.2 RP11-686D22.7
STAMBPL1 INPP4A CKAP4 DUSP5P1 CD109 SFRP2 PRCP DAPK1 UBQLN4P1 SLC25A23 ZNF618 EEF1A1P32 FKBP8 IRX1 LOXL3 C1orf21 RP11-45M22.4 GORASP1 RHOBTB2 ATG4C PPIC SLC22A15 TJP2 ADAMTSL1 ASAP1
COPZ2 UBE2Q2P16 GOLGA8A SDC3 CCDC80 CST3 RPL23AP15 SATB1 HENMT1 KDM7A DNAJC1 ARAP2 GRAMD1B ABHD4 FAM231D DMKN B3GNT2 PLPP4 RP11-718B12.5 ATP1B1 MAPKAP1 YPEL5 GASK1B CDYL2 FTCDNL1
PTBP3 GPR55 TRIM17 AGGF1P2 ZFP36L1 RARG LPP MARCHF3 SLC43A2 RP11-358D17.1 PGAM1P3 LAMA2 HAS2 GPD1 ICA1 BMP1 SH3PXD2A ACTG1P22 SLC7A2 KLHL3 RUNX1T1 ASAP3 DES PPP3CA CH17-262O2.1
BHLHE40 IFITM2 NHLRC1 PDE3B PCDH7 COX6CP15 IFI27L2 DPPA2P3 ALOX12B ECHDC3 PPIF ASS1 SSC4D RANBP17 RRAGD COPE PDXK TBC1D1 EMC10 IL11RA PRR5L CD9 PLEKHG4 LRRC63 FLG
ACSM5 VCAN RP11-903H12.5 SYNPO2 GPR162 SYT17 ZHX2 TBC1D4 AQP1 FTH1P2 STAB2 PDCD6IPP1 GOLGA8M STK26 CD99 AC136352.3 ZNF503 RP11-686D22.3 CHN2 ZNF467 ZNF843 ACTRT3 RP11-403I13.10 TUSC1 MAML2
